norethynodrel
Homo sapiens, Harmonizome dataset LINCS L1000 CMAP Chemical Perturbation Consensus Signatures

Set type: small molecule perturbation
Association: gene-small molecule associations by differential expression of gene following small molecule perturbation
Measurement: gene expression by L1000 assay

Increased expression (2):
TXNRD1 GCLM

Decreased expression (1):
- DNMT3A (DNA methyltransferase 3 alpha)
